# CAY-10594

Organism: Homo sapiens
Source: Enrichr library LINCS L1000 Chem Pert Consensus Sigs
Set type: genes differentially expressed after treatment with a drug or compound
Resource: https://maayanlab.cloud/sigcom-lincs/#/Download

Up-regulated or higher (245):
RAB29, CFB, PEG10, PANK3, MCOLN1, ARL4C, DBI, ALDOC, SLC25A1, LPAR6, PIR, TECR, QPRT, DYRK3, SERPINE2, SLC33A1, CTSK, POR, PEPD, NSDHL, HMOX1, FADS1, PGM3, LMO4, MGAT2,
PCK1, MAB21L2, SCGB1D2, PCK2, TRIM29, EMP3, LIPA, GPNMB, GATA6, STK26, FABP4, IDI1, RDH11, NUPR1, ACSL3, PNPLA3, SLC2A6, BAALC, IFI30, CLGN, RAB33A, DDIT3, KLK10, PSMB9, HOMER3,
TUBA1A, SHISAL1, ELOVL6, UAP1L1, ME1, ACBD3, MB, CPA3, ZBED2, TGFBR3, CD9, ACOX2, CDK4, ACACA, FDPS, RRAGD, PHYH, SCML1, DPP4, KLK11, SREBF2, NDFIP1, KRT14, MVD, DCLK1,
MSMO1, TMEM158, SC5D, CYP1B1, GDF15, EBP, ALDOB, DHCR24, UPP1, TNFAIP6, SQSTM1, COL14A1, FAM117A, RUBCNL, ADH1B, RRAGC, MREG, SEC24D, SLC38A6, SGCE, AHNAK2, PCP4, TMEM97, ANG, CSTB,
NPC2, ARHGAP6, CDC25B, BNIP3L, SRPX, SLC7A7, FAR2, SLC39A8, ACKR3, CAVIN3, TPSB2, IL1R1, ZMIZ1, MTHFD2, HOPX, HMGCR, DHCR7, PHGDH, TM7SF2, CBR3, ELOVL5, PLN, CKS2, GPR137B, MAF,
LZTFL1, HMGCS1, SLC31A1, GSTA4, CD36, LSS, GOLPH3L, YIF1A, ACAT2, NEU1, ACKR4, CD52, BHLHE40, CLN3, SERPINB2, ARHGEF3, FDFT1, ITPR2, MAGEA3, IDH1, HS1BP3, AQP9, S100A14, NPL, FADS2,
WDR19, MEIS1, MME, SH3BP5, INSIG1, GNPDA1, HSD11B1, WIPI1, CBLB, ACSL1, ADA, VEGFA, FASN, PCOLCE2, LIPG, GAS1, GOLT1B, WT1, TMEM41B, ANPEP, VDR, TMEM135, SVIL, SPON2, CRABP2,
PSMB8, NPC1, RAB32, MAFB, FTH1, ARMCX1, CEACAM5, MEIS2, SQLE, TPSAB1, PDGFRL, NMI, SCD, CXCL5, VAT1, SRD5A1, SLC12A2, PCYT2, DNAJB9, DOK5, CNIH3, PIP, CCN3, SDCBP, SREBF1,
CLIC5, ADAMTS1, PPARG, LDLR, FGFBP1, SH3TC1, RHOQ, CCNG2, CDC20, GPX3, MYO1D, IL1RN, ERG28, CETN2, LPIN1, TMX4, MAGEA12, SLC17A5, DDIT4, AACS, MAGEA6, LGALS3, CYP51A1, BLVRB, ASS1,
MAGED2, GNG11, SLC7A8, TRIB3, PLXND1, CRIP1, THBS2, HSD17B7, PRUNE2, TPP1, DPYSL2, KDELR3, CDKN3, AKR1A1, CHRDL1, LGALS1, EIF5, CHI3L1, SCGB2A2, BHLHE41

Down-regulated or lower (248):
SPINK2, CXCL8, ZBTB16, CAP2, CSGALNACT1, LIMCH1, PLOD2, SRGN, TICAM1, TBC1D9B, MYH10, HSPD1, AFG2B, STC2, OXTR, ID3, ALOX5AP, GADD45B, DUSP1, CHIC2, ABCG1, NPM3, GOLGA8A, GYS1, LAPTM4B,
TLN1, FYB1, DLX5, MUC5AC, TESC, SERPINA3, RBM3, HSPA4L, VAMP8, DNAJB1, GZMK, PPP2R1B, RNASET2, PFN2, ATP1B1, FOSB, MCL1, CEBPD, PLAC8, CCL4, BRD4, JUNB, TSPAN13, ABL1, CEMIP2,
ELL2, COL2A1, SLC6A14, EEF1A2, ITGB2, ADM, DEFA4, NEO1, PDGFRA, SLC16A4, MSX1, B4GALT1, FHOD3, PABPC4, MLXIP, ADAM28, VLDLR, AHSA1, PMAIP1, LOX, YRDC, RCAN1, MECOM, PTPN1, HBEGF,
CTSG, ZBTB38, FGA, ITGA6, DDX21, BDNF, FOSL1, AREG, LGALS3BP, BAG3, HACD2, SOX11, BNIP3, S100A8, UBE3C, C3, DSP, HNRNPM, RERE, SCD5, EIF5A, OPHN1, TSC22D2, KLF4, ALDH1A1,
CITED2, CRK, STC1, CPM, CRYAB, EHBP1, DST, FGF9, DDHD2, TOR4A, BTBD3, GRAMD2B, CCN1, MPO, IER5, IDO1, BEX3, P3H2, TGFB2, ANXA3, CSNK1E, PAM, SMURF2, MET, FBLN5,
IL6ST, RNASE3, PTCH1, AZU1, GZMA, KRT7, CKB, F2RL1, SERPINA5, SLC4A4, CLDN4, TFPI2, AMOTL2, CPE, HCLS1, PTP4A1, MED17, AMPD3, STK17A, ADGRF5, NFKBIA, STK39, TCP1, NFATC3, AGPS,
EGR1, SIK1, RGS10, ADCY7, KRT18, TXNIP, ZMAT3, CNN3, PSG5, SERPING1, TACSTD2, ATP5MG, ANKRD11, BEX1, KMT5A, APBA2, CDH11, TPBG, FNBP1L, ANP32A, EPS8L2, CP, CSNK1A1, FILIP1L, WWC2,
TNFSF10, PALLD, MAPK1IP1L, SMYD2, NEDD9, ACTA2, COL4A5, ASRGL1, NDUFB5, ANKRD1, FOS, PLS3, RHOB, TMSB15A, PSTPIP2, MYCBP, PUS7, WIF1, KPNB1, NOLC1, F3, NCOA3, DLC1, SELENOW, PTGS2,
HSPH1, AKIRIN1, ITM2C, TNFRSF11B, STAP1, HSPB8, EFHD1, CEACAM8, ARHGDIB, EPCAM, USP47, CYTL1, HLA-DQA1, A2M, CCN2, PCLAF, CRLF1, PLK2, ORM1, RCN2, ERBIN, LAPTM5, IL18, DNAJC7, TGM2,
HLTF, HSPA1A, CDC25A, SMURF1, AXL, FHL2, TAF15, DNAJA1, MYBL1, JMJD6, CRISP3, PPME1, DNMBP, ACSL5, SF1, BOP1, AKAP9, CTSW, DKK1, PHACTR2, ID1, CA2, ALG8
